Set: CPC018 MCF7 6H-molsidomine-10.0
Species: Homo sapiens
Database: Enrichr library LINCS L1000 Chem Pert
Set type: genes differentially expressed after treatment with a drug or compound
Resource: https://clue.io/

Up-regulated or higher (51):
- ABCA5 (ATP binding cassette subfamily A member 5)
- ABCA6 (ATP binding cassette subfamily A member 6)
- ADAMTS7 (ADAM metallopeptidase with thrombospondin type 1 motif 7)
- ADK (adenosine kinase)
- AGL (amylo-alpha-1,6-glucosidase and 4-alpha-glucanotransferase)
- ALDH18A1 (aldehyde dehydrogenase 18 family member A1)
- ATAD2 (ATPase family AAA domain containing 2)
- BCL7C (BAF chromatin remodeling complex subunit BCL7C)
- BMP7 (bone morphogenetic protein 7)
- C6orf62 (chromosome 6 open reading frame 62)
- CA14 (carbonic anhydrase 14)
- CALU (calumenin)
- CAPN10 (calpain 10)
- CAPRIN1 (cell cycle associated protein 1)
- CASP10 (caspase 10)
- CCNA2 (cyclin A2)
- CCND2 (cyclin D2)
- CGREF1 (cell growth regulator with EF-hand domain 1)
- COPZ2 (coat protein complex I subunit zeta 2)
- COX7A2 (cytochrome c oxidase subunit 7A2)
- COX7B (cytochrome c oxidase subunit 7B)
- CSNK2A1 (casein kinase 2 alpha 1)
- CTTN (cortactin)
- DENR (density regulated re-initiation and release factor)
- DR1 (down-regulator of transcription 1)
- EI24 (EI24 autophagy associated transmembrane protein)
- EPB41L1 (erythrocyte membrane protein band 4.1 like 1)
- ERG28 (ergosterol biosynthesis 28 homolog)
- FBXL15 (F-box and leucine rich repeat protein 15)
- FDFT1 (farnesyl-diphosphate farnesyltransferase 1)
- FERMT2 (FERM domain containing kindlin 2)
- FGF21 (fibroblast growth factor 21)
- FSD1 (fibronectin type III and SPRY domain containing 1)
- GABBR2 (gamma-aminobutyric acid type B receptor subunit 2)
- GAR1 (GAR1 ribonucleoprotein)
- GLRX (glutaredoxin)
- GRIN1 (glutamate ionotropic receptor NMDA type subunit 1)
- GTF2H3 (general transcription factor IIH subunit 3)
- GZMH (granzyme H)
- HCCS (holocytochrome c synthase)
- HIGD1B (HIG1 hypoxia inducible domain family member 1B)
- HK1 (hexokinase 1)
- HSD17B10 (hydroxysteroid 17-beta dehydrogenase 10)
- ITGAE (integrin subunit alpha E)
- LSM14A (LSM14A mRNA processing body assembly factor)
- NRG1 (neuregulin 1)
- RAC2 (Rac family small GTPase 2)
- SYNE2 (spectrin repeat containing nuclear envelope protein 2)
- TAOK2 (TAO kinase 2)
- TLCD3A (TLC domain containing 3A)
- ZNF83 (zinc finger protein 83)

Down-regulated or lower (23):
AKR1B1, ARHGAP33, ARHGAP35, CDC14A, CDH19, CSF2RA, DDT, DDX28, DHX29, DUSP3, EN1, GAS2, HEMK1, HERC6, HUS1, KIAA0509, LIPA, LPGAT1, PCLAF, PDE4DIP, RAB11FIP2, SPATA6, URI1
